# CRCGN009_HEPG2_24H:A06

Organism: Homo sapiens
Source: Harmonizome dataset Carcinogenome Chemical Perturbation Carcinogenicity Signatures
Set type: small molecule perturbation
Association: gene-small molecule perturbation associations by differential expression of gene following small molecule perturbation
Measurement: gene expression by L1000 assay

DMSO perturbation at 24 h in HEPG2 (Carcinogenome)

Increased expression (21):
CARMIL1 PNKP NR1H2 BACE2 RPL39L INPP4B ABCC5 HERC6 LPAR2 P4HTM PPARG SQOR NOTCH1 ZFP36 SFTPB EZH2 SH3D19 PIH1D1 PARP2 OXCT1 TIMM22

Decreased expression (28):
- LDHD (lactate dehydrogenase D)
- ZNF586 (zinc finger protein 586)
- SLC7A5 (solute carrier family 7 member 5)
- HERPUD1 (homocysteine inducible ER protein with ubiquitin like domain 1)
- CASP7 (caspase 7)
- TLCD3A (TLC domain containing 3A)
- PRPF4 (pre-mRNA splicing tri-snRNP complex factor PRPF4)
- UGDH (UDP-glucose 6-dehydrogenase)
- CDKN1B (cyclin dependent kinase inhibitor 1B)
- DNM1L (dynamin 1L)
- CSK (C-terminal Src kinase)
- ST6GALNAC2 (ST6 N-acetylgalactosaminide alpha-2,6-sialyltransferase 2)
- IARS2 (isoleucyl-tRNA synthetase 2, mitochondrial)
- CNDP2 (carnosine dipeptidase 2)
- TCTN1 (tectonic family member 1)
- PCNA (proliferating cell nuclear antigen)
- MAPK13 (mitogen-activated protein kinase 13)
- TLR4 (toll like receptor 4)
- PCK2 (phosphoenolpyruvate carboxykinase 2, mitochondrial)
- SNX11 (sorting nexin 11)
- HMGCS1 (3-hydroxy-3-methylglutaryl-CoA synthase 1)
- SPRR2B (small proline rich protein 2B)
- METTL18 (methyltransferase 18, RPL3 N3(tau)-histidine)
- LY6D (lymphocyte antigen 6 family member D)
- ZNF750 (zinc finger protein 750)
- LGALS7B (galectin 7B)
- ATP6V0B (ATPase H+ transporting V0 subunit b)
- CRELD2 (CRELD disulfide isomerase 2)
